DBNDD1
Homo sapiens, CM4AI KOLF21J CRISPRi Gene Perturbation Atlas, Harmonizome

Up-regulated genes (251):
LINC02798, ANKDD1B, SHANK2, PDILT, KCNRG, BCL2A1, GBP3, FGF21, PCDHB10, WDHD1, LRFN2, XPNPEP2, CTNNBL1, GLIPR1L2, C3AR1, TLR4, ASB11, CUL4A, NUPR1, PEAR1, SYCE3, ZEB2, RND2, TPTE2, BCL2L15,
BARHL1, TMEM132E, CHMP2A, LOC122526780, SPAG6, FNDC9, COX6B2, MNMIP1, TMEM150B, PDZRN4, MBD4, DSG1, COL6A5, ZFP36, NAPSA, MOBP, ATP10A, PCBD2, GOLGA8M, LRCH1, TLR7, HCST, HLA-DQA1, ASB9, SPATS1,
SEC14L3, DDC, FMO2, EBF3, ANKRD62, PDXP, OPRK1, CXCL16, MAPRE3, NFS1, TEX38, DYRK1A, SHISA8, MLC1, COXFA4L2, PCLAF, PTHLH, TCF4, NUTM2F, HSD11B1, C3orf80, DIPK2B, HSPA1L, WDR93, APOD,
CA7, UMOD, HES7, QRFP, GPR61, GCKR, HTD2, CARD11, PPDPF, PASD1, FBXO15, RIN1, NIFK, HCRT, CDKN2A, PRTN3, THSD8, PADI1, COQ4, PI16, VPREB3, TSPAN8, CLEC19A, PCDHGA3, TMEM276-ZFTRAF1,
CHIT1, PRDM13, ZFP91, TTLL2, TMEM86A, TECRL, NKX3-1, FOLR1, TRIM77, HSD17B1, DNASE2, RGS6, PMP2, CFAP126, HUS1B, BZW2, CCDC166, AIFM3, UGT2B4, PEX26, CCDC17, CATSPER3, SGCA, AOC1, MT1M,
NLRP1, SI, MAGIX, USP44, LOC124901449, LTA4H, CLPS, OR1C1, CSF1R, APOC2, TLDC2, NCKAP1L, ZNRF4, TNRC18, TOE1, TSGA10IP, MSANTD1, GABRB1, ATP6V0A4, ATOH7, IL12A, FABP1, ZSCAN25, THBD, TUBB4A,
EPO, TRPM8, AMPD1, SPATA25, POTEA, SRL, ALX1, LMNTD2, PRSS21, B3GNT8, TRPV5, TBX1, CNGB3, DCTD, RPS6KC1, NEURL3, ZC3H11D, COQ9, SLC37A2, CLEC18C, ACTR3, CLIC1, TIPE2, LIMS3, UBQLNL,
NTRK2, SUN3, CNIH4, MYOM2, SLC9A7, MAB21L1, ATP2A1, TIMD4, SST, GJA3, SHISA7, KLK6, TBX15, TXNDC8, SHISA4, CBX5, ANKRD37, DMBX1, CCNB3, TCEANC, TIGAR, TMEM121, PTGFR, FLOT2, PCDHGA8,
CRHBP, OR2A1, VTCN1, TSPAN32, HEATR5A, DOCK8, ZPLD1, IL27, NTRK1, CAPNS2, PDZD7, SRD5A3, PERP, MARCHF8, UNC93A, WLS, C1QL3, CPNE8, CLEC2A, SKOR2, NHLRC4, CIDEA, TAS2R39, FOXN3, C20orf204,
CYP27B1, GLOD5, CA6, MEIS1, HTR4, TBC1D3I, RS1, IL2RA, SPINK1, TSSC4, ZNF671, CRKL, IL1A, KCNQ1, SYCP2, FAM9B, TGM3, NR4A3, CCDC27, PIAS2, CYP3A43, PTPRQ, GSC, SH3D19, GPR151,
TIMM17B
